Organism: Homo sapiens
Source: Harmonizome dataset NIBR DRUG-seq U2OS MoA Box Gene Expression Profiles
Set type: drug perturbation
Association: gene-drug perturbation associations by differential expression of gene following drug perturbation
Measurement: gene expression by RNA-seq

Increased expression (3):
- BUD31 (BUD31 spliceosome associated protein)
- PPDPF (pancreatic progenitor cell differentiation and proliferation factor)
- TNNT1 (troponin T1, slow skeletal type)

Set: AB-33-VM36_0.1uM
Dose=0.1uM, Mizoribine, Immunosuppressive targeting ATIC, IMPDH1, IMPDH2, GMPS (Novartis, 104762)
Link: https://pubchem.ncbi.nlm.nih.gov/compound/104762
